MGS1182 Murine age10w heart Lmna H222P knockin EDMD model heterozygous v control GSE6397
Mus musculus, Enrichr library SysMyo Muscle Gene Sets

Study: GSE6397
Set type: genes differentially expressed in disease samples or models against controls
Resource: http://sys-myo.rhcloud.com/

Down-regulated or lower (110):
- 1700001G11Rik (RIKEN cDNA 1700001G11 gene)
- 2410137M14Rik (RIKEN cDNA 2410137M14 gene)
- 4833420G17Rik (RIKEN cDNA 4833420G17 gene)
- 4930445N18Rik (RIKEN cDNA 4930445N18 gene)
- 4930470B04Rik (RIKEN cDNA 4930470B04 gene)
- 4933427I22Rik (RIKEN cDNA 4933427I22 gene)
- Abcb10 (ATP-binding cassette, sub-family B member 10)
- Adam11 (a disintegrin and metallopeptidase domain 11)
- Adi1 (acireductone dioxygenase 1)
- Alas2 (aminolevulinic acid synthase 2, erythroid)
- Alox5 (arachidonate 5-lipoxygenase)
- Aloxe3 (arachidonate lipoxygenase 3)
- Aoc1l2 (amine oxidase copper containing 1-like 2)
- Apln (apelin)
- Apoa2 (apolipoprotein A-II)
- Arf5 (ARF GTPase 5)
- Asic1 (acid-sensing ion channel 1)
- Atp1a2 (ATPase, Na+/K+ transporting, alpha 2 polypeptide)
- Atp4b (ATPase, H+/K+ exchanging, beta polypeptide)
- Aym1 (activator of yeast meiotic promoters 1)
- BC030867
- Bhlha15 (basic helix-loop-helix family, member a15)
- C8g (complement component 8, gamma polypeptide)
- Cbx8 (chromobox 8)
- Ccdc184 (coiled-coil domain containing 184)
- Cd83 (CD83 antigen)
- Cd99l2 (CD99 antigen-like 2)
- Celsr2 (cadherin, EGF LAG seven-pass G-type receptor 2)
- Cldn4 (claudin 4)
- Cmpk2 (cytidine/uridine monophosphate kinase 2)
- Decr1 (2,4-dienoyl CoA reductase 1, mitochondrial)
- Hrh2 (histamine receptor H2)
- Dlx3 (distal-less homeobox 3)
- Dusp23 (dual specificity phosphatase 23)
- Fbp2 (fructose bisphosphatase 2)
- Fbxw16 (F-box and WD-40 domain protein 16)
- Ffar2 (free fatty acid receptor 2)
- Fut2 (fucosyltransferase 2)
- Ghitm (growth hormone inducible transmembrane protein)
- Gm12159 (predicted gene 12159)
- Gm14634 (predicted gene 14634)
- Gm26672
- Gm26782 (predicted gene, 26782)
- Gm7694 (predicted gene 7694)
- Haus8 (4HAUS augmin-like complex, subunit 8)
- Hsd17b3 (hydroxysteroid (17-beta) dehydrogenase 3)
- Itgb2l (integrin beta 2-like)
- Kcnc4 (potassium voltage gated channel, Shaw-related subfamily, member 4)
- Kcnq4 (potassium voltage-gated channel, subfamily Q, member 4)
- Ldhd (lactate dehydrogenase D)
- Lingo1 (leucine rich repeat and Ig domain containing 1)
- Lrrc46 (leucine rich repeat containing 46)
- Lypd2 (Ly6/Plaur domain containing 2)
- Metrn (meteorin, glial cell differentiation regulator)
- Mrap (melanocortin 2 receptor accessory protein)
- Mylk2 (myosin, light polypeptide kinase 2, skeletal muscle)
- Nhsl3 (NHS like 3)
- Nr4a2 (nuclear receptor subfamily 4, group A, member 2)
- Nrgn (neurogranin)
- Or10ad1c (olfactory receptor family 10 subfamily AD member 1C)
- Oxt (oxytocin)
- Pdhb (pyruvate dehydrogenase (lipoamide) beta)
- Pepf (pepsinogen F)
- Pex19 (peroxisomal biogenesis factor 19)
- Pgap2 (post-GPI attachment to proteins 2)
- Plaat1 (phospholipase A and acyltransferase 1)
- Podxl2 (podocalyxin-like 2)
- Ppbp (pro-platelet basic protein)
- Prdm2 (PR domain containing 2, with ZNF domain)
- Prima1 (proline rich membrane anchor 1)
- Prxl2b (peroxiredoxin like 2B)
- Pth2 (parathyroid hormone 2)
- Rab38 (RAB38, member RAS oncogene family)
- Rapgef4 (Rap guanine nucleotide exchange factor (GEF) 4)
- Rcan1 (regulator of calcineurin 1)
- Rhcg (Rh family C glycoprotein)
- Ripor2 (RHO family interacting cell polarization regulator 2)
- Rnf144a (ring finger protein 144A)
- Ropn1 (ropporin, rhophilin associated protein 1)
- Rsad2 (radical S-adenosyl methionine domain containing 2)
- Scn4b (sodium channel, type IV, beta)
- Scube1 (signal peptide, CUB domain, EGF-like 1)
- Sh2d4a (SH2 domain containing 4A)
- Six2 (sine oculis-related homeobox 2)
- Slc13a5 (solute carrier family 13 (sodium-dependent citrate transporter), member 5)
- Slc22a5 (solute carrier family 22 (organic cation transporter), member 5)
- Slc25a37 (solute carrier family 25, member 37)
- Slc36a2 (solute carrier family 36 (proton/amino acid symporter), member 2)
- Slc38a3 (solute carrier family 38, member 3)
- Slc39a11 (solute carrier family 39 (metal ion transporter), member 11)
- Slc4a9 (solute carrier family 4, sodium bicarbonate cotransporter, member 9)
- Smyd1 (SET and MYND domain containing 1)
- Spata6l (spermatogenesis associated 6 like)
- Sprr2h (small proline-rich protein 2H)
- Ssu2 (ssu-2 homolog)
- Steap3 (STEAP family member 3)
- Stom (stomatin)
- Tbata (thymus, brain and testes associated)
- Tecr (trans-2,3-enoyl-CoA reductase)
- Telo2 (telomere maintenance 2)
- Tent5c (terminal nucleotidyltransferase 5C)
- Tmc5 (transmembrane channel-like gene family 5)
- Tmem247 (transmembrane protein 247)
- Trpd52l3 (tumor protein D52-like 3)
- Txndc8 (thioredoxin domain containing 8)
- Ube2ql1 (ubiquitin-conjugating enzyme E2Q family-like 1)
- Utf1 (undifferentiated embryonic cell transcription factor 1)
- Vtn (vitronectin)
- Vwa8 (von Willebrand factor A domain containing 8)
- Zscan20 (zinc finger and SCAN domains 20)
